# LGR4 knockdown 96h HT29

Organism: Homo sapiens
Source: Enrichr library L1000 Kinase and GPCR Perturbations
Set type: genes differentially expressed after knockdown, knockout, mutation or overexpression of the named gene
Resource: https://clue.io/

Up-regulated or higher (300):
A4GNT, ACAD10, ACYP1, ADAM22, ADAMTS3, ADCY9, ADGRG3, ADRA2B, AFF2, AGAP2, AHSA1, AKT2, ANKRD34C, APOL3, APOL5, ART1, ASTE1, ASTN1, AVIL, AXIN1, B4GALT7, BBOF1, BCAM, BMP3, BRD4,
BTNL3, C3orf36, C8B, CA8, CAB39L, CACNB4, CACTIN, CAPN5, CAPN6, CARD14, CARD9, CCDC134, CCDC25, CCDC33, CCKAR, CD209, CD300C, CELSR3, CEP250, CES1, CFAP45, CFAP74, CFHR2, CFP, CIITA,
CLMN, CNNM4, CORIN, CR1, CRHR1, CROCC, CRYBG2, CSF2RA, CSNK2A1, CXCR1, CYBC1, CYP2D6, CYRIB, DAB1, DDO, DDX23, DGCR2, DKK2, DLEC1, DLG3, DLX4, DNAH6, DNAI1, DRC3, DRP2,
DVL2, EBNA1BP2, EDA, EPB41L4A, EPB41L5, ERLIN2, ERN1, ETV3, EXOSC5, FAM131B, FGF21, FLJ20712, FOXA1, GABRB2, GAD1, GALT, GAST, GBX2, GFRA4, GJD2, GNAT3, GNG13, GOLGA2P5, GPR27, GRIN1,
GRIP1, GTF2A1, HAUS2, HCFC1, HCG4B, HES2, HK3, HMGB3P1, HPGD, HTR3B, HTR6, IFNA10, IFNA17, IFNA4, IFNA7, IFT56, IGHG1, IL15, IL19, IL36A, IL9, ING4, INPPL1, IPO4, IQCH,
IRAG2, JAK3, KANSL3, KCNG2, KCNJ12, KCNJ5, KHK, KIAA0509, KIR2DL1, KIR3DL3, KLF15, KLHL35, KLK13, KLK14, KLRG1, KLRK1, KRT16, KRT31, KRT5, KRTAP5-9, LAMA2, LAPTM4A, LCOR, LHFPL6, LIG3,
LINC01565, LINC01587, LIPE, LMAN2L, LMF2, LRCH3, LRRC23, LRTM1, LSM12, LUZP4, MAP2, MAP2K5, MAPK10, MAPK8IP3, MARCHF3, MASP1, MAT1A, MBD2, MC2R, MCPH1, MED31, MEG3, MEPE, MEX3D, MGAT5,
MOB3B, MOCS1, MPP3, MRPL48, MSH3, MTMR10, MTMR8, MTMR9, MYCL, NCS1, NDST3, NDUFA10, NEIL1, NEUROG3, NIPAL2, NME6, NPAS2, NR6A1, NSFL1C, NTNG1, NUP155, NUP160, OR6A2, ORM1, PAX1,
PCDHGA9, PCSK2, PDE1B, PDGFB, PFAS, PFKFB1, PHACTR4, PHF2, PKD1L1-AS1, PLA2G6, PLAC4, PMFBP1, POU5F1P3, PPP6R2, PRCP, PRO2012, PRODH2, PRPF3, PRR3, PRY, PTCD2, RAB26, RAP1GAP, RBCK1, RBMY2FP,
REXO4, RGS11, RGS3, RRH, RRN3, RUBCN, S100A8, SAMD4B, SCAND2P, SCAPER, SCUBE3, SEC14L1, SEMA7A, SERPIND1, SF3B4, SGSM3, SIGLEC7, SIX1, SLC10A1, SLC11A1, SLC25A30, SLC6A5, SLC9A7, SMYD5, SNX3,
SPART, SPMAP2, SPSB3, SSBP2, STRAP, SULT1A1, SYK, SYT12, SYT13, TAFAZZIN, TAPBP, TAPBPL, TAS2R16, TBC1D29P, TCF20, TCTN1, TEAD4, TEX13B, TF, THRA, THRB, TNFAIP2, TNKS, TNR, TPT1P8,
TRIP13, TRIT1, TRMT9B, TRPV1, TTLL12, TWNK, UBE2I, USP29, USP46, VPS50, WDCP, WDR55, WDR77, WNT4, ZBED4, ZFP37, ZKSCAN3, ZNF225, ZNF287, ZNF460, ZNF688, ZSCAN32, ZSCAN9, ZW10, ZZEF1

Down-regulated or lower (300):
ABCB11, ABHD18, ACAT2, ACTG1, ADAMTSL2, ADCY1, ADIPOR2, ADPRH, ADRM1, AGER, AGFG1, AMBRA1, ANKEF1, ANKRD36BP2, ANKRD7, AQR, ARHGAP45, ARHGEF5, ARL3, ARMC7, ARPC3, ATF5, ATG14, ATP5PF, ATP6V0D1,
AVPR2, B4GALT6, BABAM1, BACE1, BIRC2, BLOC1S1, BORCS8, BRAP, BRCA2, BRMS1, C9orf40, CACNA1I, CALU, CCDC22, CD3G, CD58, CDCA3, CDHR2, CDKN2B, CDKN3, CENPI, CENPO, CGRRF1, CHD3, CHD9,
CHTOP, CLCN1, CLCNKB, CLEC4M, CLIC1, CLTA, COPE, COPG1, COPS7B, COXFA4, CPEB3, CPLX2, CRYGC, CTDP1, CUL5, CYB5R4, CYP2R1, CYTH3, DCAF15, DGKE, DGKQ, DHX34, DHX8, DLK2, DMXL1,
DPP8, DUSP8, DUX4L8, DYNLT3, EGOT, EID1, ELP5, ENO1, ENTPD2, EXOG, F2RL3, FARSA, FER1L4, FERMT1, FGF7, FOXL1, FUBP3, FXR1, GABPB1-IT1, GADD45GIP1, GAN, GAPDH, GFER, GMPPA, GNAI2,
GNAI3, GPR68, GRIK1, GRIN2C, GRINA, GRK4, GRN, GTSE1, GYPE, H2BC11, H2BC12, H2BC15, HADH, HARS1, HAX1, HEPH, HEXA, HEXIM1, HGH1, HIPK3, HNRNPH1, HRH2, HSD17B10, HTR2A, ICMT,
IFNA6, INPP5E, IREB2, IRS4, JMJD1C, JPT2, KCND1, KCNK10, KCTD7, KDM4D, KIF18A, KIF2C, KIFC3, KIN, KRT8, KRT84, LAMB2, LBX1, LDHC, LMCD1, LOC100130331, LOC100130741, MACF1, MADCAM1, MADD,
MAFK, MAGEB4, MAPKAPK5-AS1, MAST4, MBTPS2, MDM2, MED7, MFGE8, MINDY3, MMP24, MRM1, MRM2, MRPL44, MTDH, MTNAP1, MTNR1B, MYL12A, MYO1C, NBN, NDUFB2, NEU2, NIN, NKRF, NKX2-8, NOP14-AS1,
NPAS1, NPY2R, NR1I2, NTN3, NUDT13, NYX, OCLM, OR3A2, OS9, OSGEP, PART1, PBRM1, PCDHA5, PCDHB3, PDPR, PDX1, PEX10, PGK2, PHOX2A, PIN4, PKP3, PLEC, PLOD2, PNLIP, POLR2I,
POLR2J4, PPCS, PPIA, PPP1R3D, PRKACG, PRKN, PRM2, PRMT2, PRSS12, PTMA, PTS, RAB3GAP1, RBMXL2, RFXAP, RGS12, RGS9, RIF1, RINT1, RIPOR1, RITA1, RNGTT, RORA, RPL19, RPL23A, RPL24,
RPL7A, RPLP0, RPN2, RPS19, RPS2, RPS20, RPS23, RPS27, SCAMP1, SCAMP4, SERPINA4, SGK2, SHCBP1L, SIGMAR1, SKAP2, SLC12A4, SLC16A10, SLC39A6, SLC7A10, SMAD6, SNHG20, SNIP1, SNX10, SPACA1, SPATA31C2,
SPR, SPRED2, SPTBN1, STX3, TAF4, TAF7L, TAF9, TECR, TEDAR, TEX10, TFPI2, TIMM22, TIMM8A, TINF2, TKFC, TLR6, TMED9, TMEM115, TMEM238L, TMEM50A, TMOD3, TNNI3K, TNP1, TONSL, TPT1,
TRIM17, TTPA, TUBG2, TUBGCP5, UAP1L1, UBE2W, USP49, VAMP8, VHL, VPS37B, VPS4B, VSTM4, VSX1, WDR26, XYLB, YAF2, YES1, YIPF5, ZBTB6, ZBTB7C, ZKSCAN5, ZMYM4, ZNF593, ZNRF4, ZSWIM1
